Organism: Homo sapiens
Source: Harmonizome dataset LINCS L1000 CMAP Signatures of Differentially Expressed Genes for Small Molecules
Set type: small molecule perturbation
Association: gene-small molecule associations by differential expression of gene following small molecule perturbation
Measurement: gene expression by L1000 assay

Increased expression (52):
- VAV3 (vav guanine nucleotide exchange factor 3)
- EREG (epiregulin)
- JMJD6 (jumonji domain containing 6, arginine demethylase and lysine hydroxylase)
- MAPKAPK2 (MAPK activated protein kinase 2)
- XIST (X inactive specific transcript)
- NELL2 (neural EGFL like 2)
- MMP3 (matrix metallopeptidase 3)
- CCT3 (chaperonin containing TCP1 subunit 3)
- AREG (amphiregulin)
- FOSL1 (FOS like 1, AP-1 transcription factor subunit)
- STX3 (syntaxin 3)
- RRAGD (Ras related GTP binding D)
- H2BC12 (H2B clustered histone 12)
- CD163 (CD163 molecule)
- SLC2A3 (solute carrier family 2 member 3)
- PDE4B (phosphodiesterase 4B)
- PMP22 (peripheral myelin protein 22)
- ATP6V0B (ATPase H+ transporting V0 subunit b)
- LEF1 (lymphoid enhancer binding factor 1)
- MAN1A1 (mannosidase alpha class 1A member 1)
- SLC5A6 (solute carrier family 5 member 6)
- CXCL9 (C-X-C motif chemokine ligand 9)
- ARL4C (ARF like GTPase 4C)
- GUCY1A1 (guanylate cyclase 1 soluble subunit alpha 1)
- SLC19A2 (solute carrier family 19 member 2)
- PSD3 (pleckstrin and Sec7 domain containing 3)
- MAFB (MAF bZIP transcription factor B)
- SOD2 (superoxide dismutase 2)
- GZMB (granzyme B)
- CHST15 (carbohydrate sulfotransferase 15)
- TRBC1 (T cell receptor beta constant 1)
- MAF (MAF bZIP transcription factor)
- AKAP12 (A-kinase anchoring protein 12)
- CLU (clusterin)
- PRKCH (protein kinase C eta)
- GEM (GTP binding protein overexpressed in skeletal muscle)
- 1060P11.3
- SYT1 (synaptotagmin 1)
- SOX4 (SRY-box transcription factor 4)
- OLFML2B (olfactomedin like 2B)
- NR3C1 (nuclear receptor subfamily 3 group C member 1)
- CXCR4 (C-X-C motif chemokine receptor 4)
- CXCL12 (C-X-C motif chemokine ligand 12)
- CCDC86 (coiled-coil domain containing 86)
- EMP1 (epithelial membrane protein 1)
- IFRD1 (interferon related developmental regulator 1)
- DSP (desmoplakin)
- FGF13 (fibroblast growth factor 13)
- GAL (galanin and GMAP prepropeptide)
- SLC5A3 (solute carrier family 5 member 3)
- SPTAN1 (spectrin alpha, non-erythrocytic 1)
- PRSS23 (serine protease 23)

Decreased expression (77):
ABCC3, AKR1B10, ALDH5A1, AMIGO2, AQP1, AZGP1, BCAS1, CDH1, CEBPA, CEP57, COL4A2, CP, CSRP1, CX3CR1, CYB5A, DDX3Y, DEFB1, EIF5A, ERBB2, FBLN1, FBP1, FCGBP, FOXO4, GATA2, GATA6,
GPC4, GPX2, HOOK2, HPGD, IFI44L, IFI6, IFIT1, IGFBP2, INAVA, KLHDC2, KRT20, LITAF, LOXL1, LPCAT1, LRP10, LYZ, MBNL2, MX1, MX2, MYC, NDNF, NIPSNAP1, NPEPL1, NSDHL, OAS1,
OAS2, OXTR, PLAC8, PLLP, PPARG, RAB40B, RAP1GAP, RARRES2, RPS4Y1, S100A11, SCGB1A1, SCGB2A1, SCNN1A, SEL1L3, SLC44A4, SORL1, SPINK1, TACSTD2, TM4SF4, TP53, TRIM14, TRIM22, TSPAN8, TXNDC9, TXNIP,
WFDC1, WFDC2

Gene set: BRD-K16189898_CHIR-99021_HT29_24_h_10_um
